Gene list: Flumatinib (mesylate)_HEC-1-A
Species: Homo sapiens
Database: Harmonizome dataset Tahoe Therapeutics Tahoe 100M Perturbation Atlas
Description: Flumatinib (mesylate) perturbation in HEC-1-A cell line (Tahoe Therapeutics)
Set type: drug perturbation
Association: gene-drug perturbation associations by differential expression of gene following drug perturbation
Measurement: gene expression by RNA-seq

Increased expression (100):
- MYH9 (myosin heavy chain 9)
- FLNA (filamin A)
- LUC7L3 (LUC7 like 3 pre-mRNA splicing factor)
- ITPR3 (inositol 1,4,5-trisphosphate receptor type 3)
- SET (SET nuclear proto-oncogene)
- PLEC (plectin)
- PRELID2 (PRELI domain containing 2)
- AFDN (afadin, adherens junction formation factor)
- RPS12 (ribosomal protein S12)
- RPL3 (ribosomal protein L3)
- NCKAP1 (NCK associated protein 1)
- NFE2L1 (NFE2 like bZIP transcription factor 1)
- PPP1R15A (protein phosphatase 1 regulatory subunit 15A)
- ARGLU1 (arginine and glutamate rich 1)
- NUP58 (nucleoporin 58)
- ANKRD36 (ankyrin repeat domain 36)
- RASA2 (RAS p21 protein activator 2)
- SRRM2 (serine/arginine repetitive matrix 2)
- UGCG (UDP-glucose ceramide glucosyltransferase)
- KDM6A (lysine demethylase 6A)
- RPS2 (ribosomal protein S2)
- ICAM1 (intercellular adhesion molecule 1)
- UBA6 (ubiquitin like modifier activating enzyme 6)
- ATP13A3 (ATPase 13A3)
- ELF3 (E74 like ETS transcription factor 3)
- BCAR3 (BCAR3 adaptor protein, NSP family member)
- YWHAG (tyrosine 3-monooxygenase/tryptophan 5-monooxygenase activation protein gamma)
- HNRNPA1 (heterogeneous nuclear ribonucleoprotein A1)
- TNFAIP2 (TNF alpha induced protein 2)
- KDELR1 (KDEL endoplasmic reticulum protein retention receptor 1)
- PFN1 (profilin 1)
- PABPN1 (poly(A) binding protein nuclear 1)
- RPL17-C18orf32 (RPL17-C18orf32 readthrough)
- BARD1 (BRCA1 associated RING domain 1)
- MYEF2 (myelin expression factor 2)
- RPL37A (ribosomal protein L37a)
- UBQLN1 (ubiquilin 1)
- ANKRD12 (ankyrin repeat domain 12)
- CLDN4 (claudin 4)
- ITGA3 (integrin subunit alpha 3)
- LRRFIP2 (LRR binding FLII interacting protein 2)
- SRRM1 (serine and arginine repetitive matrix 1)
- TNRC6A (trinucleotide repeat containing adaptor 6A)
- WDR43 (WD repeat domain 43)
- ANXA3 (annexin A3)
- ANP32B (acidic nuclear phosphoprotein 32 family member B)
- RPSA (ribosomal protein SA)
- SFPQ (splicing factor proline and glutamine rich)
- PNN (pinin, desmosome associated protein)
- RPL13A (ribosomal protein L13a)
- DHX15 (DEAH-box helicase 15)
- ADAM17 (ADAM metallopeptidase domain 17)
- SLC35F5 (solute carrier family 35 member F5)
- PPP2R1A (protein phosphatase 2 scaffold subunit Aalpha)
- HDGF (heparin binding growth factor)
- CCDC93 (CCC complex scaffolding subunit CCDC93)
- RPS17 (ribosomal protein S17)
- RPL18 (ribosomal protein L18)
- TOP2B (DNA topoisomerase II beta)
- DENND5A (DENN domain containing 5A)
- MAMLD1 (mastermind like domain containing 1)
- PTBP2 (polypyrimidine tract binding protein 2)
- SMAD5 (SMAD family member 5)
- KCTD3 (potassium channel tetramerization domain containing 3)
- RNF145 (ring finger protein 145)
- PITPNB (phosphatidylinositol transfer protein beta)
- BTBD10 (BTB domain containing 10)
- ACTN1 (actinin alpha 1)
- ANKRD36B (ankyrin repeat domain 36B)
- SREK1 (splicing regulatory glutamic acid and lysine rich protein 1)
- RBCK1 (RANBP2-type and C3HC4-type zinc finger containing 1)
- WRN (WRN RecQ like helicase)
- GPX4 (glutathione peroxidase 4)
- MEAK7 (MTOR associated protein MEAK7)
- PRRC2C (proline rich coiled-coil 2C)
- FBXL5 (F-box and leucine rich repeat protein 5)
- TIMM23B (translocase of inner mitochondrial membrane 23 homolog B)
- PAFAH1B2 (platelet activating factor acetylhydrolase 1b catalytic subunit 2)
- SERINC1 (serine incorporator 1)
- CUL3 (cullin 3)
- CRKL (CRK like proto-oncogene, adaptor protein)
- BTAF1 (B-TFIID TATA-box binding protein associated factor 1)
- PPM1A (protein phosphatase, Mg2+/Mn2+ dependent 1A)
- AXL (AXL receptor tyrosine kinase)
- SLTM (SAFB like transcription modulator)
- VAV2 (vav guanine nucleotide exchange factor 2)
- MYEOV (myeloma overexpressed)
- RANBP2 (RAN binding protein 2)
- RPL29 (ribosomal protein L29)
- ANKRD36C (ankyrin repeat domain 36C)
- RPS3 (ribosomal protein S3)
- PICALM (phosphatidylinositol binding clathrin assembly protein)
- PLPP6 (phospholipid phosphatase 6)
- VRK1 (VRK serine/threonine kinase 1)
- SEC23A (SEC23 homolog A, COPII component)
- PCBP1 (poly(rC) binding protein 1)
- PRPF39 (pre-mRNA processing factor 39)
- LENG8 (leukocyte receptor cluster member 8)
- HMGXB3 (HMG-box containing 3)
- PLP2 (proteolipid protein 2)

Decreased expression (100):
- GAPDH (glyceraldehyde-3-phosphate dehydrogenase)
- AHNAK (AHNAK nucleoprotein)
- ASPH (aspartate beta-hydroxylase)
- ACTG1 (actin gamma 1)
- HSP90B1 (heat shock protein 90 beta family member 1)
- CCND1 (cyclin D1)
- RPS6 (ribosomal protein S6)
- ANXA2 (annexin A2)
- ENO1 (enolase 1)
- IGFBP3 (insulin like growth factor binding protein 3)
- TPM4 (tropomyosin 4)
- TPT1 (tumor protein, translationally-controlled 1)
- LDHA (lactate dehydrogenase A)
- PABPC1 (poly(A) binding protein cytoplasmic 1)
- P4HA1 (prolyl 4-hydroxylase subunit alpha 1)
- HSP90AA1 (heat shock protein 90 alpha family class A member 1)
- CANX (calnexin)
- DSG2 (desmoglein 2)
- S100A10 (S100 calcium binding protein A10)
- NDRG1 (N-myc downstream regulated 1)
- HSPA5 (heat shock protein family A (Hsp70) member 5)
- ALCAM (activated leukocyte cell adhesion molecule)
- DCBLD2 (discoidin, CUB and LCCL domain containing 2)
- PTMA (prothymosin alpha)
- SIPA1L3 (signal induced proliferation associated 1 like 3)
- MAP4 (microtubule associated protein 4)
- FTL (ferritin light chain)
- ZBTB20 (zinc finger and BTB domain containing 20)
- GOLGB1 (golgin B1)
- AGAP1 (ArfGAP with GTPase domain, ankyrin repeat and PH domain 1)
- PSD3 (pleckstrin and Sec7 domain containing 3)
- VDAC1 (voltage dependent anion channel 1)
- SQSTM1 (sequestosome 1)
- TXNRD1 (thioredoxin reductase 1)
- CD2AP (CD2 associated protein)
- BPTF (bromodomain PHD finger transcription factor)
- PKM (pyruvate kinase M1/2)
- LAMB3 (laminin subunit beta 3)
- SMC4 (structural maintenance of chromosomes 4)
- H1-0 (H1.0 linker histone)
- KRT7 (keratin 7)
- TAOK1 (TAO kinase 1)
- PATJ (PATJ crumbs cell polarity complex component)
- GPRC5A (G protein-coupled receptor class C group 5 member A)
- NUFIP2 (nuclear FMR1 interacting protein 2)
- UBE2E2 (ubiquitin conjugating enzyme E2 E2)
- RSL1D1 (ribosomal L1 domain containing 1)
- SSH2 (slingshot protein phosphatase 2)
- SVIL (supervillin)
- FNDC3B (fibronectin type III domain containing 3B)
- CD44 (CD44 molecule (IN blood group))
- CAPN2 (calpain 2)
- SH3KBP1 (SH3 domain containing kinase binding protein 1)
- EIF1 (eukaryotic translation initiation factor 1)
- HNRNPK (heterogeneous nuclear ribonucleoprotein K)
- MKI67 (marker of proliferation Ki-67)
- LRRFIP1 (LRR binding FLII interacting protein 1)
- GNB1 (G protein subunit beta 1)
- RPLP0 (ribosomal protein lateral stalk subunit P0)
- BBX (BBX high mobility group box domain containing)
- RAD51B (RAD51 paralog B)
- TANC2 (tetratricopeptide repeat, ankyrin repeat and coiled-coil containing 2)
- RPL12 (ribosomal protein L12)
- EGR1 (early growth response 1)
- RPL32 (ribosomal protein L32)
- RUNX1 (RUNX family transcription factor 1)
- PTK2 (protein tyrosine kinase 2)
- HDLBP (high density lipoprotein binding protein)
- ASH1L (ASH1 like histone lysine methyltransferase)
- IER3 (immediate early response 3)
- LAMA4 (laminin subunit alpha 4)
- HMGB1 (high mobility group box 1)
- IQGAP1 (IQ motif containing GTPase activating protein 1)
- SETD5 (SET domain containing 5)
- ERRFI1 (ERBB receptor feedback inhibitor 1)
- PDIA3 (protein disulfide isomerase family A member 3)
- HMGA2 (high mobility group AT-hook 2)
- UBC (ubiquitin C)
- NF1 (neurofibromin 1)
- AKAP12 (A-kinase anchoring protein 12)
- RPL34 (ribosomal protein L34)
- DSTN (destrin, actin depolymerizing factor)
- GNPDA1 (glucosamine-6-phosphate deaminase 1)
- RPLP1 (ribosomal protein lateral stalk subunit P1)
- DEK (DEK proto-oncogene)
- AP2B1 (adaptor related protein complex 2 subunit beta 1)
- S100A9 (S100 calcium binding protein A9)
- YWHAE (tyrosine 3-monooxygenase/tryptophan 5-monooxygenase activation protein epsilon)
- TUBA1B (tubulin alpha 1b)
- HSP90AB1 (heat shock protein 90 alpha family class B member 1)
- H3-3B (H3.3 histone B)
- PGK1 (phosphoglycerate kinase 1)
- S100A6 (S100 calcium binding protein A6)
- POTEF (POTE ankyrin domain family member F)
- LIMCH1 (LIM and calponin homology domains 1)
- PARP4 (poly(ADP-ribose) polymerase family member 4)
- HSPD1 (heat shock protein family D (Hsp60) member 1)
- SRGAP1 (SLIT-ROBO Rho GTPase activating protein 1)
- ZMYND8 (zinc finger MYND-type containing 8)
- ANKLE2 (ankyrin repeat and LEM domain containing 2)
